# CRCGN016_MCF10A.WT.HP_24H:J12

Organism: Homo sapiens
Source: Harmonizome dataset Carcinogenome Chemical Perturbation Carcinogenicity Signatures
Set type: small molecule perturbation
Association: gene-small molecule perturbation associations by differential expression of gene following small molecule perturbation
Measurement: gene expression by L1000 assay

dimethylnitrosamine 11.03 um perturbation at 24 h in MCF10A.WT.HP (Carcinogenome)

Increased expression (13):
DYRK3, WFS1, HBA1, KDM5D, ACAA1, EIF1AY, STK10, COMP, DDX3Y, CARMIL1, HYOU1, UGP2, NOTCH1

Decreased expression (12):
- TARBP1 (tRNA guanosine 2 -O-methyltransferase TARBP1)
- KIF14 (kinesin family member 14)
- SMC1A (structural maintenance of chromosomes 1A)
- KDM5C (lysine demethylase 5C)
- SGK1 (serum/glucocorticoid regulated kinase 1)
- HMG20B (high mobility group 20B)
- LOC124905557 (eukaryotic translation initiation factor 1A, X-chromosomal)
- BASP1 (brain abundant membrane attached signal protein 1)
- USP9X (ubiquitin specific peptidase 9 X-linked)
- PPIC (peptidylprolyl isomerase C)
- OFD1 (OFD1 centriole and centriolar satellite protein)
- PUDP (pseudouridine 5'-phosphatase)
